# CPC003 PC3 24H-rg-14620-10.0

Organism: Homo sapiens
Source: Enrichr library LINCS L1000 Chem Pert
Set type: genes differentially expressed after treatment with a drug or compound
Resource: https://clue.io/

Up-regulated or higher (17):
ACAA2 ADAMTS8 ARIH2 CCNH CDC14B DPYSL4 ENPP1 GAS2 GM2A GNAS KAZN MSX1 NRXN2 PRL PTK2B SDHB VIPAS39

Down-regulated or lower (23):
- NR1H2 (nuclear receptor subfamily 1 group H member 2)
- ADAM23 (ADAM metallopeptidase domain 23)
- CAPRIN1 (cell cycle associated protein 1)
- FOXG1 (forkhead box G1)
- CCDC40 (coiled-coil domain 40 molecular ruler complex subunit)
- BHLHE40 (basic helix-loop-helix family member e40)
- ARHGAP35 (Rho GTPase activating protein 35)
- CDK16 (cyclin dependent kinase 16)
- CARMIL1 (capping protein regulator and myosin 1 linker 1)
- HNRNPH3 (heterogeneous nuclear ribonucleoprotein H3)
- NTRK2 (neurotrophic receptor tyrosine kinase 2)
- HFE (homeostatic iron regulator)
- INTS3 (integrator complex subunit 3)
- HDAC6 (histone deacetylase 6)
- PDE4DIP (phosphodiesterase 4D interacting protein)
- ASMT (acetylserotonin O-methyltransferase)
- AMDHD2 (amidohydrolase domain containing 2)
- CAPNS1 (calpain small subunit 1)
- CCDC33 (coiled-coil domain containing 33)
- AMACR (alpha-methylacyl-CoA racemase)
- ATF1 (activating transcription factor 1)
- ZNF83 (zinc finger protein 83)
- LHCGR (luteinizing hormone/choriogonadotropin receptor)
